Ntd Baf155 Msp3 Allele GSE53459 1
Mus musculus, Enrichr library RNAseq Automatic GEO Signatures Mouse

Study: GSE53459
Set type: genes differentially expressed between conditions of a GEO RNA-seq study

Up-regulated or higher (250):
Btg2, Stag3, Efcab8, Tmem163, Hmx1, Slc26a10, Gpr162, Eef2kmt, Eml5, H2-K1, Shfl, Gpr61, Apold1, 6430550D23Rik, Npr2, Slitrk6, Cdhr1, Gm20458, Rnf157, Tchp, Haghl, Pou4f1, Brme1, Rab3a, Tnni3,
Cuedc1, Mreg, Cltb, Srp14, P3h3, Myt1l, Bhlhe40, Rimklb, 2610005L07Rik, TAZ, Jund, Gm13288, Sncb, Cntn2, Xndc1, Tacr3, Gchfr, Iftap, Ppp1r17, Gm10557, Ssbp4, Aloxe3, Nefm, Ccng2, Sox14,
Ankrd24, Rgcc, Tmie, Tamalin, Zcchc7, Gm3375, Tma7-ps, Tubb2b, Dlk2, Tex9, Ttk, Plppr3, Sfi1, Htr3a, Tef, Ppt1, Lzts3, H2-D1, Tnnt2, Gpr75, Shox2, Fam181b, Gadl1, Mybpc1, Upk3bl,
Zgpat, Gap43, Bcl2l15, St18, Npl, Slc25a42, Syn3, Sox8, Dclk2, Aspdh, Fdft1, Exoc1l, Gm11868, Ntrk1, 6820431F20Rik, Syp, Prom2, Rtl5, Plekha4, Zcwpw1, Dscaml1, Thsd7b, Pcdhb7, Cux2, Gm8210,
Dusp10, Atat1, Bhlhe41, Meis1, Vamp2, Commd3, Mast1, Gm9869, Barhl2, Mapk10, Cryz, Tcea2, Isl2, Anxa4, Wdsub1, Barx2, 9930111J21Rik1, Rnpc3, Fbxl16, Emp3, Gm21769, Gm13841, Padi3, Pnisr, Aldh1a7,
Snap25, Tafa4, Klhl8, Stc2, Arrdc2, Isl1, Cfap210, 1700048O20Rik, Pou3f2, Gm21092, Ppp1r14a, Mxi1, Avpr1b, Msmo1, Camta1, Ccdc181, Atp10d, Tac1, Anxa9, Mpp2, Polm, Enox1, Nlrp6, Gm6483, Gm9958,
Amy1, Cacnb1, Trim8, Dync2i2, Nefl, Lrrtm3, Ano8, Nrn1, Cbln1, Dynlt1c, Neurod1, Epha3, Gm10709, Rgs13, Otog, Ptpru, Gm17971, Sst, Alx1, Dusp16, Fgd2, Inka2, Sct, Garin1a, Nrbp2,
AC149090.1, Mgarp, Dusp8, Fgf15, Pisd-ps1, Gstm1, H2-Q10, Zfand1, Hemk1, Mmp24, Alms1-ps2, Iho1, Fank1, Nppc, Krt10, Lancl1, Tmsb4x, Stmn4, Hes5, Kcnmb2, Zfp579, Ppfia3, Gsx1, Abcc8, Ptprn2,
Dok5, Adam11, Ovgp1, Serpinb8, Lrrc56, C1ql1, Ptx3, Rem2, Aifm2, Cplx1, Ap4m1, Sack1f, Gm3650, Hrk, Ddit4, Gm9964, Gramd1a, Fbxo32, Slc45a3, Pter, Pik3ip1, Mapkapk3, Gng8, Catsperg1, Rundc3a,
Fabp7, Csf2ra, Mkrn3, Ttyh1, Grm4, Dcp1b, Dmp1, Ccdc81, Coq5, Gm10509, Nkx6-2, Tdrkh, Phf21b, Sycp1, Synpr, Creb5, Rnft2, Mmaa, Syt11, Zmynd10, Tlx2, Klhl26, Syt2, Ppef1, Gpr137c

Down-regulated or lower (250):
Nrk, Magea9, Prkci, Iqgap1, Hbegf, Gm20431, Traf3ip3, Apob, Tns1, Lipo3, Guca1a, Rpl29, Daam2, Esrrb, Obsl1, Col15a1, Zfp366, Sipa1, Gimap9, Pdgfb, Tns4, Iqgap2, Dock6, Disc1, Bcl9l,
Creb3l2, Lamc3, Prkch, AF529169, Dok4, Fbln1, Aste1, Ccne2, Rpl21-ps8, Ppm1m, Exoc3l, Tead4, Smarcc1, A530084C06RIK, Pgam2, Eng, Rps6ka2, Ppp1r16b, Rin3, Lrp2, Nfatc1, Cacna2d2, Podxl, S1pr4, AU022252,
Slco3a1, Utp14b, Adamts16, Prr5, Smyd1, Speg, Styxl2, Ccdc8, Tie1, Cldn5, Mmrn2, Gpat3, Irs1, Arrdc4, Rrbp1, Csrnp1, Helz, Afdn, Egfl7, Myh7, Tpm4, Mmp14, Bicc1, Slfn3, Lbp,
Nos3, Fgf13, Tcerg1l, Csf2rb2, Afap1l1, Wnt2b, Zdhhc2, 1700013H16Rik, Pth1r, Vcl, Coch, Ank3, Ahdc1, Gm28661, Slc25a48, Tmem267, Klhl6, Piezo1, Pknox2, Galnt10, Dsc2, Emcn, Pcsk9, Slc35e1, Xlr4a,
Lama1, Actn1, Tns2, Atoh8, Pin4-ps, Tbc1d2b, Greb1l, Ptgis, Ca8, Ptpn14, Esam, Hsd11b2, Nherf2, Ca4, Dusp29, Bcar1, Phldb1, Svep1, Epha2, Trmt9b, Il1rl2, Npr1, Tmprss2, Arhgef15, Traip,
Tmed2b, Mmrn1, Zfp568, Rinl, Sox18, Dusp7, Il20rb, Lcp1, 3425401B19Rik, Serpinh1, Smad9, Adgrf5, GM21967, Cyb5r4, Jpt2, Snph, Stra6, Robo4, Ogdh, Flt4, Cnksr2, Rasip1, Cbx2, Zim1, Lat,
Tsc2, Tm6sf1, Myo10, Dlc1, Naalad2, Lamb1, Plxnd1, Lpar2, Arhgap24, She, Fam174b, Smoc2, Gm10357, Cldn11, Gm2423, Actn4, Adcy4, Kdr, Gimap4, Fgd6, Igfbp4, Stab1, Trpc3, Zxda, Myrf,
Flnc, Shank3, Minar2, Tns3, Myocd, Hspa5, Syde1, Dab2, Spaca1, Notum, Fkbp9, Laptm5, Trf, Msrb3, Fam178b, Myh9, Gm10132, Ltbr, Foxc2, Stard8, Tln2, Zyx, Plvap, Shroom4, Oprl1,
Nectin2, Kcnf1, Cad, Rapgef5, Ccn2, Akap13, Mmp15, Foxl2, Rapgef3, Fbn2, Pik3cb, Ms4a4d, Lmo7, Pls3, Kcng1, Fras1, Fhl2, Itga8, Psme4, Tgfb2, Adgrg3, Fhod1, Sox7, Tmem88, Naip6,
Emilin3, Fmo1, Myo6, S100a16, Pik3r6, F3, Sh3tc1, Tma7, Cpn1, Pgf, Lrrn4, GM20425, Zfp979, Gm15427, Ror2, Il15, Wdr1, Tjp1, Lats2, Dock5, Emilin2, Slc38a3, Syde2, Aldh1a2, Amotl2
